Organism: Homo sapiens
Source: Harmonizome dataset LINCS L1000 CMAP Signatures of Differentially Expressed Genes for Small Molecules
Set type: small molecule perturbation
Association: gene-small molecule associations by differential expression of gene following small molecule perturbation
Measurement: gene expression by L1000 assay

Increased expression (72):
FTH1, CITED2, XIST, CD163, CD99, HMOX1, SPRY1, CFD, ZNF117, CHI3L1, CYRIA, ARL4C, LY96, EPAS1, VAMP1, PLVAP, CDC50B, SLC2A3, ADA, LMO3, APOD, JADE3, CD52, FGFR2, HLA-DQA1,
FRY, S100A9, KLF11, EFEMP1, MAN1A1, LYZ, TNS1, HSD17B6, ALOX5, ADH1B, FABP4, MYO1D, CPE, NCF2, SLC27A3, CLEC5A, GLUL, HOMER3, IGFBP5, BLNK, SCGB2A2, VSIG4, C1QB, VTCN1, S100A8,
JCHAIN, MZB1, CD14, TCF4, 1060P11.3, COL15A1, NIBAN1, CCNE2, HLA-DQB1, TYROBP, SLC27A6, SPARCL1, CD36, FCGBP, C1QA, VGLL1, ERBB4, ZNF107, CEBPB, PHIP, RGS5, PLIN2

Decreased expression (63):
ACLY ACSL5 ALCAM AMD1 ANXA3 ARL6IP5 ATP6V0E2 BAG1 BEX3 CCND1 CDC42 CDH2 CEMIP2 CHL1 CNP CSE1L CXCL1 CXCL14 CXCL8 CYP1B1 DDX3Y DLC1 ECI2 EHD1 EIF1AY
FOLR1 HIGD1A HSPA8 IFRD2 ITPR3 LIF MAF MARCKS MTA1 MYO6 NAT1 NFKBIA NUP98 PFKP PLAC8 PMEPA1 PSMD10 PTDSS1 RPS11 S100A2 SEMA3B SEPTIN11 SERPINE2 SLC26A2 SLIRP
SMAD2 SORD TGFBR2 TGM2 TNC TNFRSF10B UAP1 UBE2S UGCG VOPP1 ZBTB18 ZBTB38 ZNF586

Gene list: BRD-K93215584_-666_HA1E_6.0_h_10.0_um
